Organism: Homo sapiens
Source: Harmonizome dataset Sci-Plex Drug Perturbation Signatures
Set type: drug perturbation
Association: gene-drug perturbation associations by differential expression of gene following drug perturbation
Measurement: gene expression by RNA-seq

Increased expression (500):
THSD4, SEMA3C, ESR1, BCAS3, ERBB4, KRT18, PARD6B, MSI2, VMP1, IGFBP5, TRIM37, UGDH, FUT8, GREB1, SCD, PABPC1, PLXDC2, BMAL2, MACROD2, GNAS, HSP90AA1, TET2, PKM, SPTSSB, UBL4A,
NCOA3, PRKCA, PTPRK, LRBA, PREX1, SMYD3, MED13, SRGAP1, CDKAL1, ADAMTS19, MALRD1, ELOF1, FGF12, ATRX, EIF4G3, GREB1L, TMEM164, BASP1, CCND1, HIF1A, ENSA, PRRC2C, THRAP3, DNAJC13, XBP1,
ABCA5, CCSER1, COP1, NCAM2, TOP1, LARGE1, PLCB4, EEF1A2, ZHX3, XRCC5, SLC9A2, GOLGA4, CLTC, BICD1, INVS, LOC112694756, MYCBP2, SMIM14, GATA3, MAPT, UBE2R2, ARHGAP12, PTK2, TTC3, BPTF,
HECTD1, KPNA2, DIAPH1, RAPH1, PACS1, DTNA, THOC2, WNK1, ARFGEF2, SREBF1, IDE, RTN4, PTGES2, TRAPPC9, TAOK3, ZFAND3, TEX14, EIF3I, ASCC3, VCP, EEIG1, HNRNPA2B1, GSPT1, EIF2AK1, SOX4,
RHPN2, ZFR, MBD5, GLRA3, SAMD1, TIMP3, NUCKS1, EIF2AK3, GATAD2B, SS18L1, SENP5, GPRC5A, AP1S3, SETD2, PTPN1, SEL1L, MAPKAP1, KDM4A, MYOF, CAMKMT, DCLK1, ZMYND11, SPINT2, RPL15, RPS5,
BUD23, RPL9, ARHGAP5, GON4L, CSTPP1, HERC4, LARP4, KRT19, TPR, CFAP161, SLC25A1, SEC24B, ZMYM4, LSG1, GPD2, PCDHB16, BIRC6, SLC35E3, ECD, MAP2K2, ABAT, ZFPM1, SEPTIN9, RGS6, PDXDC1,
SEC31A, SGCG, PRKAR1A, PSMA7, UBA6, ACTG1, PGR, DDX42, GSK3B, PRKAR1B, EP300, ATXN1, DSCAM, HMGB1, PTBP3, EEF2, SLC25A25, ZNF236, TBC1D32, LAMA5, CERCAM, RNF19B, NAP1L4, RHOBTB3, KHSRP,
TNFRSF12A, SLC9A1, CLU, FAF1, MRPS23, DEK, STX16, ITSN1, CLTA, CHD1, TUBA1C, SPTLC2, CST3, ATP8A2, PAPOLA, CCDC142, FAM120A, CENPF, TRAPPC10, CDYL2, KMT2C, PEBP1, RHOC, NCOR1, CTNNA1,
DHCR7, SQLE, RBFOX2, CAMSAP2, GGA1, PPP1R12A, LTBP1, TMEM117, SEC61A1, RARA, CCDC6, PLD3, DUSP16, GAB2, PTPN12, SMARCA4, C14orf132, RAD23B, IARS1, ZYG11B, ABCC1, ITFG1, HSDL2, TOM1L1, UBE3B,
RBM15, PCCA, TTC17, ABL1, ZNF516, DHX36, GALNT6, SFSWAP, VKORC1, XPR1, FGD4, RPL6, NCK1, ATP13A3, USP34, DBI, MDGA2, PSME4, KPNA1, CUL2, TANC1, VIRMA, SUCO, SLC6A6, ISG20L2,
TXNRD1, DMXL2, UBR3, TET3, FIGN, KMT2A, GARNL3, VPS53, PFN1, ADAMTS9, KRT80, CYTH3, KCTD3, VEZT, SIPA1L1, C1orf21, ARID2, SRSF11, YME1L1, TMEM64, SLC38A9, FAM168A, MUSK, MIA2, MAP3K1,
ZCCHC8, JAK2, TKT, SGMS1, SCRN1, NOL9, BCKDHB, ZNF787, STAT3, HNRNPA1, NRF1, CENPE, SHARPIN, TOP2A, KRTAP11-1, FKBP15, LGALS12, ADGRG1, FAF2, SLC35F5, CDC42SE1, SLC7A6, SORT1, EMC3, GORASP2,
ZNF407, RAB29, TXN2, NHSL1, USP1, MIA3, NOCT, FUS, FAM120AOS, DTNB, RMND1, PTRH2, KTN1, NUDCD1, SAMD12, PSD3, ITFG2, PHACTR4, SATB2, GSTM3, DPEP2, KIF5B, NFATC3, MAN1A2, MRPL9,
GMPS, P4HA1, NAA25, EPN2, GPBP1L1, RPL12, NUP85, LUC7L3, HS3ST5, ZDHHC17, STARD13, AP1G1, TBC1D9, ATP1B1, SP3, LNX1, ERCC2, DYRK1A, SYNCRIP, SND1, SERPINA3, SRGAP2B, EPC1, ATP6V1G1, KDELR1,
TNRC6C, SRPK2, ZNF33A, BRD2, DOCK1, PTMA, STARD7, PDE8A, NACC1, AP3D1, ATP5F1B, RGS17, JAK1, LPGAT1, UBXN4, TNFRSF11B, SERF2, ZDHHC20, SHTN1, SEPHS2, LAPTM4B, MYL12B, PDIA3, PPFIA1, IFT43,
ZRANB3, OPHN1, LAMP1, SFXN5, TLE3, MREG, FMNL2, DIP2C, EMCN, MAVS, QPCTL, NPM1, SEC16A, COQ10B, TANGO6, RAPGEF1, UST, BAG3, ALMS1, SPPL3, RASGRP1, INIP, APOD, PHKG2, PLS1,
HSPB1, PURA, CD44, LRPAP1, TTC8, IARS2, UPF3B, BRD3, SAR1A, COX20, TMEM184A, PHC3, INO80D, SNX13, PRPF6, ABCA3, FBXO22, PROC, GPS1, MAPK14, TAF7, HIBCH, DPP7, TSLIG1, MGAT5,
NCOA6, TBL1X, CAMK2G, VIPAS39, SF3B1, TBC1D9B, DST, BAZ1B, RPL7L1, COL5A1, PCSK2, NIPAL2, ANXA7, HACD1, MYO5A, CEP104, NAA16, MYO1E, TYW1, PLEKHJ1, CTBP2, GPHRA, CD46, ITGB5, TFDP1,
LRRC69, VAMP8, UBFD1, PDIA5, GNB5, GNA14, ZFHX3, PCF11, BAG1, LNPEP, ATF5, BAZ1A, BMPR2, MAPK6, XPO4, SACS, KIAA0319L, OSGIN2, METTL16, RAMP3, DNAJC5, NUP160, ATG16L1, MNAT1, CSNK2A2,
ANKRD36C, EXOSC10, TPM4, TMEM131, DPP8, SLC30A6, RASAL2, TCEAL4, GALNT15, PTBP1, NAA15, ZNF394, HS6ST3, HECW2, TMEM120A, MRPS21, ZNF440, CADM1, FYCO1, ABL2, PRXL2A, TRIM25, ZC3H7B, ING5, GSTK1

Decreased expression (500):
BRIP1, IFI6, RPL30, TFF1, AGR2, EVL, LRP1B, RPL28, BSG, PAWR, SYNE2, SYTL2, RPLP1, BMP7, APBB2, SDK1, RPS3, RPS29, MRPL13, GFRA1, RPLP0, APPBP2, NPAS3, NEBL, WWOX,
CALR, ENO1, STK24, RPS19, UBE3C, RPS2, RPLP2, KDM5B, ATAD2, RPL32, RPL37A, DSPP, IRS1, CACNG4, LY6E, NRIP1, ARPC2, MARK3, PHF14, ATXN7, FANCA, ITGB4, FOXO3, SKA2, PPM1H,
NOS1AP, GAPDH, CTSD, RPS12, UBE2H, PITPNC1, MYH9, FOXP1, CYRIB, MRTFA, ZMYM2, RPL8, ATP9A, EMP2, MEF2A, CTNND2, RPS14, FBXL17, CD81, ADIPOR2, MKI67, PRRC2B, PPM1D, MTSS1, TMEM150C,
CSDE1, ASPM, CLIC4, SYCP2, PPIB, TRIM33, NUMA1, ABCA12, CDK6, NECAB1, SERINC3, TAPBP, TENM3, SLC4A7, H3-3B, PAFAH1B1, RPS21, TRPM7, RPS11, AFF4, SHANK2, NFX1, ITGB1, THOC7, JARID2,
ANAPC16, LGALS3BP, TBL1XR1, USP9X, BTBD9, LCOR, SERINC5, ABR, MAML3, VPS13B, COX8A, MACC1, B4GALT1, MRTFB, GOLM2, IQANK1, ZNF217, HMCN1, KDM2A, YWHAE, FGF13, HACD3, CD164, MCM4, RPS9,
RPL29, MAP4, CHLSN, P4HB, MAP7, PPP4R3A, SSR4, UGGT2, MDM2, EPHA4, SMURF2, RPL38, SCD5, MED13L, ARPP19, TCF12, RAD9A, ARIH1, SACK1B, TPT1, FAU, HS3ST3A1, USP13, EPCAM, SIN3A,
SLC12A2, TPD52, NRP1, RPL10A, GPSM2, UGGT1, HP1BP3, LRP10, RPL18, ZMYND8, UTRN, CLSTN1, RPSA, UBP1, TJP1, ATP2A2, PLCB1, HDGFL3, CLASP1, CREB1, ASAP1, BAZ2B, ZDHHC12, COX4I1, THADA,
VCL, DLC1, MCCC2, ARID4A, ATP5F1E, SMARCC1, KAT6B, BRCA1, KDM5A, EZH2, CLPTM1, MTDH, PRKAR2A, CD151, UBTF, PAN3, MLLT3, HIVEP3, BLTP1, FXYD3, UBA2, NECTIN2, GNPDA1, ARL8B, MYL6,
CRIM1, RPL34, MYO5C, VGLL4, ESYT1, GALC, CBX5, ACTN4, PTTG1IP, NR3C1, GTF2I, IFITM3, RPS6KA5, GLYR1, LGALS3, PPP6R3, CDK13, SPECC1, TMEM245, PIAS1, RYBP, SCMH1, PATJ, ZBTB7A, FAM174B,
NCAPD2, AGO2, TTC19, SCAF8, ACYP2, WASF2, EEA1, PPP2R5C, CD58, FBP1, SVIL, SPPL2A, ZNF292, SULF2, RUFY2, MARVELD2, PLEKHA5, RNF130, DDX6, MCM3AP, PHB2, RASSF8, RPS15, TRIP11, TGFB2,
TTLL10, ADARB1, LRRFIP2, HIBADH, EIF2A, COBLL1, H2AZ2, PPDPF, TFDP2, DSTN, ANKFY1, NUFIP2, ATP6V0E1, MBTPS1, DHX30, RPL31, NSD2, COG8, BCAS1, MAP3K5, PLEKHA6, SYNGR2, DNAJA3, ZKSCAN1, TMX1,
KIAA1958, PRC1, QKI, PRIM2, HOMER2, GAN, TNRC6A, TPM3, CAPZB, KCTD13, STAG2, FAM13B, ATP5MG, PIGM, RRP1B, NALF1, TBC1D1, DOP1B, PRPF8, DMWD, SRSF4, IRF2BPL, NR2F2, DIAPH3, KYNU,
N4BP3, CCDC14, DTNBP1, ANKS1B, ZC3H14, MAML2, PKP4, RERG, BRK1, JPT2, OST4, FBXL18, PGCKA1, SRRM2, BTN3A3, APRT, TACC1, SPINT1, DNAJB6, BRCA2, WWP2, ATL2, NF1, HNRNPK, UBAP2,
MECP2, MAPK1IP1L, SDC4, OSBPL10, CC2D1A, PARN, OVOL2, ARTN, CCNI, ATG7, NDUFAF6, TEX2, SLC38A1, UBC, NT5C3A, FKBP3, SH3RF1, RALY, SLC25A21, NOL11, PHGDH, CCT3, TM9SF3, TCF7L2, DOCK6,
EPHA7, HNRNPR, WEE1, DDOST, G6PC3, PIK3R1, TXNIP, RAB22A, ADCY1, GLE1, EML4, EDF1, RAD21, SSR1, FZR1, FCHO2, POLA2, EHBP1, WHRN, MPG, TNRC6B, ARHGEF12, ATP2B1, MAU2, BRD4,
COX5B, ARHGAP10, PPP1CA, TMBIM6, LMX1B, CHD6, INSR, PRLR, NUP210, SLC1A5, SRSF2, ASCC1, RPL18A, INTS2, ATXN2, SLC38A2, METTL15, NME1, RHOA, GNB1, N4BP2L2, PCED1B, ELF2, EIF3E, VSIG10,
KDM2B, ABHD18, ORC3, SHLD2, RFX7, VAPB, SPATA17, POFUT1, ATIC, RBM6, MIPEP, EIF4B, BBX, CHPF, RBPMS, ZNF331, ATP2A3, MAP3K14, ABCA2, BAZ2A, EPB41L5, SIL1, EIF4G1, UBE2B, HIP1,
MED12L, RBM10, FBXO11, ZC3H4, TASP1, ZNF654, MUC5B, TM9SF4, POLR2L, EEF1B2, RPS24, CDK5RAP2, RPL37, CHD4, BCAS4, KIF11, HLA-E, YWHAZ, LATS2, UQCC2, MLXIP, SLC24A3, ASB7, RNASE12, IFI27,
RBL1, SIK3, SLC6A4, TOM1L2, TAF3, PSMD8, HCFC1, TAC4, SFT2D2, DNAH14, COBL, EIPR1, DAD1, MPP2, SLC25A2, LMNA, PIGL, NUP205, NFIB, CLEC16A, WSB1, GEMIN5, CHD9, TXNL4A, SERBP1,
RPS13, TLK2, RPL14, GINS1, SLC39A11, PPP1R3D, COX7A2, BCR, AZIN1, PIP4K2A, PLCG1, KDM4C, VHL, SLC35E1, FNDC3A, SETDB1, UBAP1, SLF2, ZNRF1, FTH1, IQCK, MICU1, SMG6, PDE7A, ZNF704

Set: MCF7_Valproic acid sodium salt_1µM_24h
Valproic acid sodium salt 1µM perturbation in MCF7 cell line at 24h timepoint (Sci-Plex)
